Organism: Homo sapiens
Source: Harmonizome dataset Carcinogenome Chemical Perturbation Carcinogenicity Signatures
Set type: small molecule perturbation
Association: gene-small molecule perturbation associations by differential expression of gene following small molecule perturbation
Measurement: gene expression by L1000 assay

Increased expression (21):
STAP2 SPAG4 AMDHD2 SGCB GNA15 HSD17B11 POU3F2 PDLIM1 PECR MLST8 NCKAP1 PSMB1 CRELD2 TBL3 GSTZ1 RFXAP PKIG XPO1 SLC39A4 ABHD4 PNRC1

Decreased expression (25):
- VAT1 (vesicle amine transport 1)
- KIF14 (kinesin family member 14)
- TCTA (T cell leukemia translocation altered)
- CD44 (CD44 molecule (IN blood group))
- ANXA2 (annexin A2)
- ADH5 (alcohol dehydrogenase 5 (class III), chi polypeptide)
- SUPV3L1 (Suv3 like RNA helicase)
- ERC2 (ELKS/RAB6-interacting/CAST family member 2)
- PCCB (propionyl-CoA carboxylase subunit beta)
- COTL1 (coactosin like F-actin binding protein 1)
- RBM34 (RNA binding motif protein 34)
- IGFBP7 (insulin like growth factor binding protein 7)
- COQ10B (coenzyme Q10B)
- GGPS1 (geranylgeranyl diphosphate synthase 1)
- PFN1 (profilin 1)
- PHF20L1 (PHD finger protein 20 like 1)
- GSR (glutathione-disulfide reductase)
- SOX13 (SRY-box transcription factor 13)
- SLC16A2 (solute carrier family 16 member 2)
- OGFOD1 (2-oxoglutarate and iron dependent oxygenase domain containing 1)
- MSN (moesin)
- PSMD5 (proteasome 26S subunit, non-ATPase 5)
- ATP11B (ATPase phospholipid transporting 11B (putative))
- CD81 (CD81 molecule)
- GATM (glycine amidinotransferase)

Set: CRCGN015_MCF10A.TP53.M_24H:G12
n-nitrosopyrrolidine 11.67 um perturbation at 24 h in MCF10A.TP53.M (Carcinogenome)
